Set: GSE207611,GSE207612 3 V 1 CISPLATIN HUMAN
Species: Homo sapiens
Database: Enrichr library RummaGEO DrugPerturbations 2025
Study: GSE207611, GSE207612
Set type: genes differentially expressed after treatment with a drug or compound
Resource: https://rummageo.com/

Up-regulated or higher (9):
GOLGA6L10, KLF2, HFM1, CTRC, HLA-DOB, PNMA8C, RRM2, CFAP276, SPDYE1

Down-regulated or lower (17):
- H2BC17 (H2B clustered histone 17)
- H2AC4 (H2A clustered histone 4)
- TOP2A (DNA topoisomerase II alpha)
- H1-3 (H1.3 linker histone, cluster member)
- H2BC14 (H2B clustered histone 14)
- H2AC6 (H2A clustered histone 6)
- H2AC11 (H2A clustered histone 11)
- H2BC4 (H2B clustered histone 4)
- ASPM (assembly factor for spindle microtubules)
- H2BC11 (H2B clustered histone 11)
- CENPE (centromere protein E)
- H1-2 (H1.2 linker histone, cluster member)
- H4C15 (H4 clustered histone 15)
- CENPF (centromere protein F)
- H3C7 (H3 clustered histone 7)
- ZNF501 (zinc finger protein 501)
- H2BC21 (H2B clustered histone 21)
